# K562 DACINOSTAT 10NM 24H

Organism: Homo sapiens
Source: Enrichr library Sciplex Drug Perturbation Signatures 2025
Set type: genes differentially expressed after treatment with a drug or compound
Resource: https://jaspar.elixir.no/

Up-regulated or higher (499):
PCYOX1, CERS6, HERC1, STYXL1, XPR1, TNPO1, AAMDC, UBE2E2, TNFAIP8, STX5, STAT3, CBR4, CRADD, RPS3, VIM, LIMA1, CTNNA1, LPCAT2, PLD3, SRGAP2, STT3B, CCDC112, GRN, NRDC, ACOT8,
ZCCHC7, RYBP, SND1, RHOBTB3, ARHGAP28, SEC22A, HLCS, FBXL20, PNPLA8, COX6A1, WWP1, NBEAL1, UBE2H, RUNX1, SORBS1, HSPG2, MGST3, EML4, SWI5, DNAAF9, KIZ, CFAP299, WDR26, BSG, ZBTB7A,
AFF1, CDC37, ALPK3, COL1A1, ARFIP1, NEO1, GOLIM4, EXT1, PPP1R3A, ATP2B4, OSBPL8, ARL8B, SBF2, FYN, ABTB2, SYAP1, NLK, TYW1B, CAVIN1, ASAP1, ACTG1, RALGPS2, GSN, BAIAP2L1, RPS6KC1,
TMEM41B, FBXL18, KCNN3, DHRS7B, PCNX1, BACH2, GRB2, CLCN3, DMD, RAD9A, STX12, PIAS1, H4C9, STK38, AKT3, FMNL2, TTC7A, PSPH, BAZ2A, LGR4, MAPK1, STARD9, RAPGEF2, PHC2, WDR47,
ITSN1, AHCYL2, WDR54, ZFYVE28, TUBA1A, HYCC2, GPR137C, TXNDC16, RSRP1, ARHGAP9, CTSB, DCAF10, NEK1, TAX1BP1, CASK, MAML3, NEDD4L, MAP3K14, TMEM50A, CST3, CALU, ZFAND6, ANKRD28, GLCCI1, MROH1,
WDPCP, CAP1, RYR1, LMNA, KCNAB1, RALGPS1, LTBP1, H3C12, CAPZB, FBXW7, TNIK, MRTFA, PLEKHA4, MAP3K9, PIP4P2, CELF1, EXOC3L2, TCF7L2, PIK3C2A, EVI5, PTPN1, SLC25A42, SLC44A2, RABGAP1L, PPP3CA,
SERP1, CASTOR2, SNAP29, SSBP3, APLP2, SORCS1, SMIM14, FBXL2, SPTAN1, EXTL3, SFTPA2, PLEKHM3, SAMTOR, RAB3B, CBFA2T2, DNM3, KDM4B, XIRP1, H1-2, CCDC32, PRKN, SIPA1L1, SAMD8, DCP2, MAN1A2,
ZYG11B, TXNIP, LPCAT3, YWHAQ, PTTG1IP, DNM2, H4C8, PDE8A, EXOC6B, USP53, ST6GALNAC3, RPL32, LOC112694756, PI4KA, KRT18, TPM3, SLC2A3, ABCB9, MACO1, FN1, TSPAN5, PAPSS1, EPB41L5, OXNAD1, TESK2,
RNF168, ADGRL1, H2BC5, LRBA, PCCA, SUMF1, PKM, ARHGEF12, MTMR14, SERPINE1, SIRT2, PIN4, VCL, ARL15, DNM1, SOAT1, MAN1A1, CSTPP1, PPM1E, CALN1, MTHFR, ZFC3H1, MAGT1, QTMAN, FLNB,
JARID2, SESN3, RPLP0, FAM117A, RFX2, MPZL1, CLASP1, STIM2, ARRDC4, GIPC1, AGTPBP1, YPEL2, CCNY, TRAPPC9, MEGF9, H2AC6, KDM7A, EHBP1L1, BCL6, DTNBP1, DHTKD1, WSCD1, RNF138, TEAD1, STK17B,
CREB3L2, KDM5B, ZC3HAV1, SLC23A1, FAM184A, MANBA, UBR3, HIVEP3, RPL13A, UBE2O, KIAA1958, GYS1, ALOX5, YPEL1, CAMK1D, CCSER2, TAF12, SNX29, RAB8B, RCOR1, AMBRA1, FLOT1, BICD1, ULK4, H3C4,
MARCHF2, MMAB, ATP1B2, RAP1A, CSPP1, NR1H2, TMSB10, VDAC2, RSU1, SERTAD2, INVS, PTPRJ, MTPN, SPAG9, TPCN1, TNFRSF10B, TRPC1, CCDC88A, KRT8, PRDX1, CD164, ZMYM2, HIP1, RPL18, NSMCE2,
EGFL7, ENOX2, RPL28, PPCDC, TNRC6B, PABPC1, WDR19, KIF3B, DMXL2, RERE, PDE6D, UBL4A, H2BC15, FGD6, FGGY, GTF3C1, WASF2, CCS, SYP, MYLIP, SEPTIN6, KDM6A, CCND3, EFR3A, COL26A1,
GPR155, KDM4A, TACC1, GALNT10, DOCK4, AAK1, ATG5, TK1, BICRAL, FAM168A, ZSWIM6, MARK4, ARHGEF11, MCU, UBTD2, CPEB4, BCKDHB, ELF2, HIBCH, ABHD3, SLC12A6, CCDC126, KIFAP3, PIKFYVE, MPP2,
SLC38A10, ANO10, FRMD8, ANKIB1, ARID4A, ATP1B3, ECE1, ARHGAP26, TRAFD1, R3HDM4, PITPNA, HADHB, GMPR, AFTPH, ARHGEF3, ERI1, PHKA2, KCTD20, GMDS, VPS8, TAOK3, TP63, SRGAP2C, MPRIP, SLC35D4,
GALM, EPB41L2, CROT, H3-3B, FAM117B, MIMS2, STRBP, ZBTB20, LLGL2, ATP2B1, KMT2C, TTC1, MAPK8, HYCC1, RAB10, OAZ1, CDK19, GALNT6, KIF1B, TANC2, ERBB3, ALDOC, BAIAP2, ATP6V0A2, DENND2C,
RB1CC1, ESYT2, KIAA0319L, SUN1, SSBP2, KATNBL1, AK1, EPB41, DAAM1, DNAH3, RASSF3, PHF21A, ACSL3, MICAL2, RBFOX2, ACVR1, UBR2, KIF13B, LMBR1, ATP6V1D, MAGI3, BMAL2, CLEC16A, TPST1, HBS1L,
LAMP2, VTI1A, GATAD2B, ITPR2, SDCCAG8, CA8, CLTCL1, DNAJC1, OSBPL6, BCAS3, QDPR, CORO1C, CAMTA1, LIFR, TPMT, TUSC3, FOXO3, PLCB1, IQGAP1, BBS9, EZR, SESN1, CREG1, RALY, CRISPLD2,
MAP7, BTBD9, ANXA4, KRT19, SLC17A7, DAND5, IL6ST, EFHC1, RTN4, CDC14A, DIPK1A, LUZP1, MLF1, ADAM10, FLNA, MFSD12, EZH1, MAST3, NME7, RALGAPA2, SRPK2, GOLM2, YIPF4, RNF130, LAPTM4B,
PDLIM5, USP49, OXR1, ACSF2, SIPA1L3, ITM2C, FRYL, IFT88, LTN1, ZER1, LYST, ACYP2, HSDL2, TCAIM, TOM1L2, RPL23, BMP2K, H2BC8, AKIRIN1, EXOC6, TSLIG1, MEIS1, CYRIA, ELP4

Down-regulated or lower (500):
SINHCAF, CDKAL1, GNPDA1, RNF115, SEC31A, TNPO2, USP34, NMU, NETO2, LASP1, BCAT1, DSG2, CARD11, FAM171A1, TCERG1, GPATCH8, MED27, ACTN4, CHD4, XRCC5, GSE1, RHD, CCAR1, RBBP4, PTH2R,
NUDT3, ENO1, PAN3, LIN28B, NOP58, KDM4C, LRRC41, DIAPH1, PCM1, NF1, COMMD10, DNAJC7, ZNF609, ECPAS, PPP4R3B, SMYD3, ST8SIA6, SLC38A1, BAZ2B, PDE3B, AGO2, WARS1, NCAPG2, TUBB, IARS1,
RABEPK, EIF4G2, UBE2E1, BIRC6, GNAQ, ZFPM2, TPX2, ST3GAL2, ARID2, KLHDC10, HNRNPC, EXOC4, PLCL1, ARHGAP6, ST3GAL3, RBM39, NBAS, ANP32B, CMSS1, BAZ1B, CCDC91, DHX9, MAPKAP1, STAG2, KIF2A,
STAT5A, HNRNPA2B1, HEATR1, ACSM3, RNF217, UBE3A, RILPL1, HSP90AB1, XPO7, NSMAF, HCFC1, SLC25A21, CNST, SLC20A2, VPS13B, GAB2, ZBTB35, KCTD11, SLC39A11, GDA, NUP214, TOM1L1, VARS1, DIDO1, STT3A,
SEPTIN11, TUBA1B, FAM178B, XPO1, HNRNPU, RIPOR3, ZNF638, MYO1D, UBE3C, CDC42SE2, ARID1A, THOC2, ZMYM4, TLN1, EIF2B3, ZFR, SLC7A11, NR3C1, RC3H2, QKI, TET1, URB1, JAK2, BRAF, SON,
TANK, MTHFD1L, FAM13A, ENPP3, PPP6R2, STAT5B, NIPSNAP2, LRRC8B, RRM1, FHIT, DDX56, NEDD4, SLTM, SHPRH, ALG8, PKN2, PHIP, ZNF644, VAPA, SEC63, ILF3, PRAME, PUM1, TAC4, SYNCRIP,
P2RX1, MRPS18B, STXBP5, GLYR1, NPLOC4, TBL1X, ABCC4, FBXL13, NUP188, PRPF40A, FGF13, E2F3, MED13, NUP160, EIF4G1, ARHGAP24, NFIA, PLEKHM2, LRPPRC, NUP107, LRP12, PICALM, GBE1, PHLPP1, PCSK7,
PTK2, PRRC2A, NIBAN1, MRRF, ABL1, TFRC, PRKAR2B, ZC3HC1, ETV6, INO80, SCFD2, SNX9, PRKCA, SLC2A1, SEMA4B, LONP1, NCKAP1, CENPF, ANP32A, LRCH3, COMT, MBNL1, KMT2A, GOLGA4, PPIG,
GPBP1L1, UBR4, KIF13A, MSN, SRSF4, CDK5RAP2, PTBP2, SMARCC1, UQCRH, NIPBL, ATAD5, HSP90AA1, TCF12, HSPA5, VWDE, ENOSF1, PARVB, BPTF, XKR3, NSD2, ASH2L, MUSK, RNASE3, BLTP3A, DOT1L,
NAP1L1, YARS1, SREBF2, CANX, CBFA2T3, TAPBP, BDP1, PHKB, SRRM2, RREB1, NUP98, PTBP3, LRP8, SLC3A2, DYRK1A, CREBBP, NUP153, PSMD5, YES1, CDC42BPA, BAZ1A, YDJC, NUCKS1, SRMS, TLK1,
SLC1A5, PDCD11, HBG2, NUP210, AP2B1, MYO3B, ITGA5, PHACTR4, CMIP, MDN1, PUS7, HBG1, LARS2, NUP205, CCDC138, LSM14A, KPNB1, ACACA, CUL4A, NAA25, SCARB1, IGF2BP3, PCSK6, ARTN, MTDH,
PCDH9, LRIF1, SOS1, NPM1, ADCY7, RPS6KA3, SETD2, LUC7L, UBTF, CLNS1A, UBA2, APBA2, ESRRB, SRRM1, IGF2BP1, IGF2BP2, ATXN2, IKZF1, JMJD1C, NUDC, ERBIN, NFATC2IP, LBR, FNDC3B, FAF1,
COX8A, ATAD2, NMT1, LIN9, GABRE, USP15, PMEPA1, EEF1D, PCNT, MBOAT7, MLXIP, GRAP2, POLR1B, DDX6, AFF4, COG5, TMC6, KCNQ5, NSRP1, GTF2I, CASS4, NDC1, GNAS, VPS13D, SUSD1,
MAP3K5, IMMP2L, CDR2, CR1L, DHX15, GPC5, TTC28, PIK3CB, PPIP5K2, SRPK1, SMARCA4, TMEM117, TNRC18, RBMX, FDPS, ARHGAP11B, GNGT1, MEIS2, PDSS2, HSP90B1, TFR2, MTCL2, CLIP1, PNISR, MPHOSPH9,
SIK3, DCHS2, ZNF207, USP7, PRRC2C, PRC1, DIAPH3, DENND5A, PTP4A2, FARS2, MAP3K20, EFTUD2, NFX1, UBE3D, MAML2, KANSL1, TRPC4AP, CSE1L, PSME4, CD2AP, ALDH1A2, FAM120A, PRRC2B, GART, DIP2B,
TGOLN2, CNKSR3, PTPN7, TMEM116, NAA15, DKC1, USP32, CTBP2, ELOF1, FNBP4, TNPO3, TTC17, ASH1L, ASPM, UBE2L3, RBM15, GALNT5, CDK6, MSI2, LDLR, SLCO2B1, CPED1, MED13L, NSD1, SH2B3,
SLC6A6, SET, PEX14, SGMS1, DOCK8, TRAP1, FAM193A, MLLT10, SAMD4A, ADGRV1, RPL7L1, NOL4L, PRKDC, NFATC3, AIG1, PDS5A, CNTNAP2, CAB39, MOB3B, SLC25A37, ARHGAP21, BBX, PUM3, RNF24, PIBF1,
ZDHHC14, LARP1, TCF25, RPRD2, HP1BP3, ATF5, TENT2, HMGCR, BRCA1, SPTA1, DNAJC11, TRAPPC10, MACF1, WAC, UNC13D, CAPN2, GANAB, PRKCB, CLTC, RBM33, BCL2L13, REV3L, EHMT1, BCR, PPP1R9B,
TFPI, PPP1R12A, DDX17, LARP4, MKI67, SENP6, PHYKPL, IPO7, MYO18B, CKAP5, ACBD6, HMGA1, NUSAP1, PPP2R2A, GNB1, MACROD1, MCM4, CTSC, CUX1, SCD, SMIM44, TASOR2, AGAP1, CEP85, ARID1B,
ADAMTS3, KIF14, DRC8, AKAP9, MKLN1, ZEB2, ANKRD11, UBAP2L, CUL1, UBE2K, RAB22A, ANK1, ESYT1, MYO19, PSMA1, QSER1, ATG10, PRKAR1B, ZMYND8, DENND1B, RHAG, STEAP1B, EIF4B, TIMM44, RORA
